Thymic Conditions Containing Th1-Cytokines GSE112923 2
Homo sapiens, Enrichr library RNAseq Automatic GEO Signatures Human

Study: GSE112923
Set type: genes differentially expressed between conditions of a GEO RNA-seq study

Up-regulated or higher (250):
SLA, SMTNL1, GZMK, FGFBP2, OR7E14P, RMDN3, SSTR3, SLAMF8, CYB561, PNLIPP1, CARINH, APOBEC3H, SEMA4A, TRANK1, TRIM14, KIF26B, OTOF, SGPP2, GZMA, EGLN3, PSMB9, LGALS3BP, GBP1P1, ACOT7, TRBV9,
APOL1, APOL2, ITGAX, SYP, P2RX5, PARP3, IL12RB1, NPC1, NCF1C, ETV7, GALNT10, MAP1A, CFI, TPST2, SH2D2A, UBE2L6, KIAA0040, LRRC37A9P, WARS1, RP11-61L23.2, SMAP2, ATF3, TIMM8AP1, TMEM178B, TK1,
APOBEC3C, MNMIP1, B3GNT8, WDFY4, OAS2, TRAJ42, MUSTN1, PRDM8, RAB11FIP4, LRRN2, SCD, CCL5, IRF8, AP000344.4, BSPRY, JAKMIP1, BCL2L14, CXCR6, FOXM1, ORMDL3, WHRN, EPHB1, TRBV7-2, GADD45B, MVP,
IL12RB2, DRP2, RP5-1022E24.6, SYNM, DQX1, IRF1, RNF157, GALM, JDP2, RSAD2, CALHM6, DASS-161H22.6, HASPIN, TMT1A, TCF19, YARS1, TSPAN17, FGD2, TGIF2-RAB5IF, TRAFD1, NPIPA5, TOX2, PSME1, IGFBP3, CX3CR1,
FES, ABTB3, SREBF1, CARMIL3, FURIN, TYMP, KSR1, CALR, ASPHD2, TRIM21, IL18RAP, IFI27, MZB1, MUC1, STAT2, EVA1B, ACP5, CKS1BP3, HLA-DMA, TRAV12-1, CLIC5, KCNQ3, IFNG, PSME2P2, PSMB2,
IFI44L, TSHR, TBX21, TAP1, BHLHE40, AC234582.1, METRNL, ROR2, TMC1, RDM1, CSF1, RP11-45M22.4, FLT4, PHF5AP1, GZMH, RP11-834C11.7, NOD2, APOBEC3G, IKZF4, CIMAP1B, CALY, TRAV13-1, TRERF1, CDCA5, SOCS3,
CBR1, APOBEC3F, TBKBP1, RP11-402G3.3, FOSL2, HLA-C, ENO1, DADB-127H9.10, NKG7, RP11-51F16.9, PCDH8, B2M, PLAUR, LAMP3, CCIN, TAP2, KLHDC7B, RP11-156P1.2, IL17RE, E2F1, CHAD, SLC4A9, IFI35, IFI30, LAG3,
HLA-F, ADRB2, CDCA7L, PLAAT4, IFI6, C1orf21, EPOP, CCNE1, LPAR3, TRAJ39, PAK1, VAMP5, CD38, MCOLN3, HEATR9, ATP6V1G2-DDX39B, IL2RB, ICAM1, CHI3L2, ISL2, OAS3, EBP, NINJ1, BCL3, CD40,
HAVCR2, STARD9, SPRY1, HLA-A, FBXO6, NCF1, BIRC5, PLEK, CD74, RP11-345J4.3, SLC38A5, STIMATE, CMPK2, BRME1, PDGFRB, CXCR3, CSF2, PLAC8, CEBPD, KRTAP29-1, CCL25, RHOXF1, CD8B2, INGX, OAS1,
P2RX5-TAX1BP3, ABC7-42404400C24.1, MX1, CPVL, CA6, ENAM, IGHD, PKDCC, PHETA2, PSMB8, PPFIA4, HFE, TRBV16, KIAA1671, APOL3, IGHM, PSME2, S100A9, PACSIN1, RP11-514O12.4, DAMA-236L13.20, CCR1, GBP4, USP18, CCR5

Down-regulated or lower (250):
CYP2F1, PSMC1P11, AJUBA, CCDC74B, SLC12A8, AC092569.2, DLL1, PTGDR, RPL12P12, CYP2A6, LAMC1, TECRP1, CABLES1, HCAR1, DAPK1, COL6A1, PMEPA1, GOLGA6L22, PALMD, NFIX, ZNF280B, NEK6, LPAR4, ZNF578, ZFYVE9,
NMUR1, PDE2A, RP11-632K20.7, KCNK13, RPSAP25, EEF1A1P7, RP11-543E8.2, ARHGEF10, COL5A2, TCEA3, MCF2L, OCLM, PRODH, ARHGEF40, LRRC70, AMPH, ACTBL2, UBBP1, NDUFB9P2, ZNF703, RPS6KA6, AR, MEIG1, FGFR1, CEACAM5,
AGAP12P, RP11-490K7.1, GALNT8, BFSP1, ADD2, TMEM44, FOXG1, RPL10L, RP11-147K6.2, UBA52P7, RP11-305L7.5, CUZD1, NKD2, DOCK6, XDH, FCGR2A, ITGB5, GNA11, AKAP12, ZIM3, BTBD6P1, RPS26P2, LTBP1, LRRC37A5P, RP3-417G15.1,
RP11-104D3.2, VNN2, SEMA3F, PPAN-P2RY11, ZNF233, PALLD, KCNT1, RP11-126D17.1, EBF1, BCAR1, ENPP2, RP11-496H1.1, ZBED3, PODN, ARHGAP31, GATA3, COL5A1, BORCS7-ASMT, NRXN3, EPB41L1, NLGN2, DNAJC28, DTNA, ACOT4, LINC00933,
CYP4F35P, HOMER2, USP49, NAP1L3, FERMT2, TCF7L2, MYBL1, PON2, CR1, SLC26A11, RP11-458F8.3, BCAR3, SPRY2, WLS, SAMD14, PTGS1, TMEM178A, FAM151B, C1orf162, RP11-313E4.1, TPST1, CIMIP5, GOLGA6L5P, RPLP0P6, RIMKLB,
RBFOX2, C13orf42, AFF3, AFF2, COL1A2, WFDC1, ARHGAP32, AC063976.7, CTC-398G3.2, GAPDHP51, NPIPB7, TRGC1, CYBRD1, RP11-567G24.1, RP11-759L5.2, ZNF969P, AC091654.7, CPNE7, ZNF442, SRGAP3, AC105339.1, EPDR1, KCNQ5, IFNGR2, ZP1,
TMEM71, PTGDR2, ADSS1, RPS23P7, EEF1DP3, HSPE1-MOB4, LRP4, ANPEP, CASQ1, GPRASP1, TLR2, EEF1A1P16, PDE7B, AK5, SUSD4, CACNA1I, CH507-396I9.7, RP11-640M9.4, NFIA, LAT2, ADAMTS16, CTC-448F2.3, TUBB8P6, RPS15AP25, TMEM38A,
NID2, AC074141.1, DUSP6, RAB40B, AOAH, RPLP1P11, NIPAL2, EOMES, SMURF2P1, AC006445.6, ZNF229, COL4A1, LRRN1, TNNT2, PPP1R26, RP11-804H8.5, RAB28P5, CNR2, IGF2BP2, CCN1, RPL30P14, RP11-30K9.7, RPL3P4, BACH2, SRRM5,
COL6A4P2, AL354828.2, CPE, CCDC86, RP11-343B5.1, KLF4, RP11-163E9.1, MBOAT2, EGR3, EFCAB8, CKAP4, IRAG2, KRT1, DPYSL3, TPM1, RP1-89D4.1, HOXC10, MYO7A, C7orf25, COL1A1, HPGDS, ATP1A4, NREP, NR5A2, TRIM2,
ACVR2A, RP11-28P17.3, LMTK1, SPARC, RP11-266K4.1, ZNF879, CFH, KLC3, CPA4, SLC16A10, FAM124B, TMEM273, RP3-406A7.1, RP11-85G20.2, EEPD1, RP11-481K9.4, CTD-3092A11.1, CDCP1, SH3BGR, RLN1, ATP7B, ZNF365, RP11-44D5.1, FTH1P2, RPL12P21
